# LJP005 HT29 24H-crizotinib-3.33

Organism: Homo sapiens
Source: Enrichr library LINCS L1000 Chem Pert
Set type: genes differentially expressed after treatment with a drug or compound
Resource: https://clue.io/

Up-regulated or higher (72):
- CHPT1 (choline phosphotransferase 1)
- CD55 (CD55 molecule (Cromer blood group))
- LGALS3 (galectin 3)
- TUBA1A (tubulin alpha 1a)
- CD9 (CD9 molecule)
- FHL1 (four and a half LIM domains 1)
- PTN (pleiotrophin)
- BNIP3L (BCL2 interacting protein 3 like)
- PDZK1IP1 (PDZK1 interacting protein 1)
- TSPAN8 (tetraspanin 8)
- ERBB3 (erb-b2 receptor tyrosine kinase 3)
- PALMD (palmdelphin)
- H2BC5 (H2B clustered histone 5)
- EDN1 (endothelin 1)
- GULP1 (GULP PTB domain containing engulfment adaptor 1)
- FOXO4 (forkhead box O4)
- OPTN (optineurin)
- TPM2 (tropomyosin 2)
- CSGALNACT1 (chondroitin sulfate N-acetylgalactosaminyltransferase 1)
- BPIFA1 (BPI fold containing family A member 1)
- ID4 (inhibitor of DNA binding 4)
- BECN1 (beclin 1)
- NNMT (nicotinamide N-methyltransferase)
- MKNK1 (MAPK interacting serine/threonine kinase 1)
- TF (transferrin)
- NUPR1 (nuclear protein 1, transcriptional regulator)
- CHI3L1 (chitinase 3 like 1)
- PHYH (phytanoyl-CoA 2-hydroxylase)
- CCN2 (cellular communication network factor 2)
- PERP (p53 apoptosis effector related to PMP22)
- LBH (LBH regulator of Wnt signaling pathway)
- TPM1 (tropomyosin 1)
- VIM (vimentin)
- TNNC2 (troponin C2, fast skeletal type)
- DAB2 (DAB adaptor protein 2)
- MXRA7 (matrix remodeling associated 7)
- SQOR (sulfide quinone oxidoreductase)
- IGFBP3 (insulin like growth factor binding protein 3)
- PDLIM5 (PDZ and LIM domain 5)
- ASAH1 (N-acylsphingosine amidohydrolase 1)
- CDC42BPA (CDC42 binding protein kinase alpha)
- TMC5 (transmembrane channel like 5)
- RRAGD (Ras related GTP binding D)
- TM4SF1 (transmembrane 4 L six family member 1)
- NDRG1 (N-myc downstream regulated 1)
- KDM3A (lysine demethylase 3A)
- GDF15 (growth differentiation factor 15)
- CAPG (capping actin protein, gelsolin like)
- PRSS23 (serine protease 23)
- SAT1 (spermidine/spermine N1-acetyltransferase 1)
- SDCBP (syndecan binding protein)
- SC5D (sterol-C5-desaturase)
- GLRX (glutaredoxin)
- PSMB8 (proteasome 20S subunit beta 8)
- WIPI1 (WD repeat domain, phosphoinositide interacting 1)
- SERPINB1 (serpin family B member 1)
- GLUL (glutamate-ammonia ligase)
- CCNG2 (cyclin G2)
- MVP (major vault protein)
- NEDD9 (neural precursor cell expressed, developmentally down-regulated 9)
- ALOX5AP (arachidonate 5-lipoxygenase activating protein)
- LCN2 (lipocalin 2)
- ALB (albumin)
- SGK1 (serum/glucocorticoid regulated kinase 1)
- VEGFA (vascular endothelial growth factor A)
- CD24 (CD24 molecule)
- CFB (complement factor B)
- SLC4A4 (solute carrier family 4 member 4)
- IL32 (interleukin 32)
- ARG2 (arginase 2)
- IRS2 (insulin receptor substrate 2)
- TNNC1 (troponin C1, slow skeletal and cardiac type)

Down-regulated or lower (35):
- ABCC5 (ATP binding cassette subfamily C member 5)
- ALDH3A1 (aldehyde dehydrogenase 3 family member A1)
- ASF1B (anti-silencing function 1B histone chaperone)
- ATF5 (activating transcription factor 5)
- CD320 (CD320 molecule)
- CDC25A (cell division cycle 25A)
- CDC6 (cell division cycle 6)
- CDCA4 (cell division cycle associated 4)
- CHEK2 (checkpoint kinase 2)
- COL10A1 (collagen type X alpha 1 chain)
- COL15A1 (collagen type XV alpha 1 chain)
- COL1A1 (collagen type I alpha 1 chain)
- COL4A6 (collagen type IV alpha 6 chain)
- COL6A1 (collagen type VI alpha 1 chain)
- COL6A2 (collagen type VI alpha 2 chain)
- EDEM1 (ER degradation enhancing alpha-mannosidase like protein 1)
- ELAVL1 (ELAV like RNA binding protein 1)
- ENPP2 (ectonucleotide pyrophosphatase/phosphodiesterase 2)
- FKBP5 (FKBP prolyl isomerase 5)
- FSCN1 (fascin actin-bundling protein 1)
- GFOD1 (Gfo/Idh/MocA-like oxidoreductase domain containing 1)
- KIF20A (kinesin family member 20A)
- MAPK13 (mitogen-activated protein kinase 13)
- MYBL2 (MYB proto-oncogene like 2)
- PAICS (phosphoribosylaminoimidazole carboxylase and phosphoribosylaminoimidazolesuccinocarboxamide synthase)
- PARP2 (poly(ADP-ribose) polymerase 2)
- PPIF (peptidylprolyl isomerase F)
- SCG5 (secretogranin V)
- SPINT2 (serine peptidase inhibitor, Kunitz type 2)
- SRM (spermidine synthase)
- SRPX (sushi repeat containing protein X-linked)
- TENT5A (terminal nucleotidyltransferase 5A)
- TGFBR2 (transforming growth factor beta receptor 2)
- TIAM1 (TIAM Rac1 associated GEF 1)
- TRIL (TLR4 interactor with leucine rich repeats)
